Tranilast-1100 mg/kg in CMC-Rat-Liver-1d
Rattus norvegicus, Enrichr library DrugMatrix

Set type: genes differentially expressed in rat or human cells and tissues after a compound
Resource: https://ntp.niehs.nih.gov/drugmatrix/

Up-regulated or higher (302):
Ninj1, Sds, RGD1564906, Perp, Pabir1, Rpl12, Ces1c, Bri3, RGD1561181, Herpud1, Tsku, Dsp, Adh1c, Net1, Fbxo9, Eif3g, Hprt1, Glod5, Aox1, Ndufa3, Apoe, Stradb, Ube2g2, Ctss, Acads,
Ppp4r3a, Cpt2, Atad3a, Rapgef4, Csad, Adi1, Slc6a13, Atp6ap2, Napa, Tpm4, Ube2z, Hspb8, LOC498277, LOC120102456, Rpl29, Osbpl9, Mgat1, Rps10, Gadd45a, CES5, Lyplal1, Pex11a, Slc3a2, Nsun2, Fem1b,
Pdk4, Tmt1a, Dohh, Ak3, Vapb, Adtrp, Crot, Sult1e1, Inhbe, Mrpl17, Degs1, Dusp7, Cbs, Tm4sf4, Slc40a1, Acox1, Pxmp4, UGT1A6, Asns, Prps1, Cebpa, Ehhadh, Tmem205, Rpl23, Pdk2,
Ldlr, Srxn1, Pfkfb1, Nifk, Rpl6, Ephx2, C1qc, Ugp2, Ei24, Cfl1, Slc25a3, Tnf, Polg2, Immt, Nop9, Nlgn2, Psma1, Rdh16, Atp5mc3, Capn15, Trim28, Nqo1, Mat1a, Nob1, Eif2s2,
Psmd3, Ugdh, Acox2, Fcgrt, Nr1i2, Creg1, Cd36, Pdlim1, Slc27a2, Rnps1, Glyatl2, Shmt2, Aig1, Hmgn1, Mbd3, Fmo1, Lypla2, Ap2m1, Pon1, Gstt3, Klkb1, Rps6, Fmo5, Exosc5, Ahcy,
Cyp1a2, Mrps18b, Kti12, Psat1, Selenow, Pck1, Mif, Rpl10a, Ldha, Mrps5, Nupr1, Acsl4, Cdo1, Canx, Gars1, Slc38a3, Apoc1, Stard10, Rps11, Plpp2, Acaa2, Ipo4, Retreg1, Mrfap1, Abhd14b,
Fkbp1a, Rad23b, Hmgcr, Gjb1, Pole4, Vdac3, Atp5f1d, Gabarap, Slc25a33, Decr1, Usp5, Retsat, Enpp2, Acsl1, Nudt7, Eef2, Emc3, Hsd17b2, Hmox1, C17h6orf62-ps1, Stbd1, Vps51, Xylb, Cycs, Crat,
Lgals8, Tacr1, RGD1563521, Gsta2, Pgap6, Kcna2, Hp, Arg1, Bckdhb, Tpt1, Cd14, Yars1, Ncln, Gsr, Zfp36, Atp5mc2, Tat, Pgam1, Fabp7, Foxa3, Acaa1b, Rtel1, G3bp2, Cyb5a, Timm23,
Gclm, Iars1, Pttg1ip, Npm1, Cdv3l1, C1qbp, Sars1, Rps15, Ifrd1, Cpt1a, Zfp354a, Tcp1, Slc25a25, Zfp598, Enc1, Eif4ebp1, Ubqln1, Lars1, Plbd2, Chpt1, Atp6v1c1, Cisd1, Srm, Reep6, Ppm1a,
Hadhb, Rps3a, Pemt, Ephx1, Hacl1, Ybx3, Itih3, Hspa8, Akr7a3, Eif4a1, Agt, Hpn, Orm1, Mfsd2a, Nr0b2, Acta2, Cyp7a1, Prdx1, Atp5f1c, Pgrmc1, Sert1, Rhoa, Ciapin1, Pecr, Sult2a1,
Mrps12, Bzw1, Smad5, Cyp2c6, Popdc2, Echs1, Klf9, Cavin3, Bach1, Slc38a2, Rraga, Stmp1, Srsf5, Mgat3, Pbld1, Rpl10, Hmga2, Btf3, Tnfrsf12a, Rps8, Sod1, Lyve1, Rack1, Arrdc2, Jagn1,
Hspe1, Tmem14c, Cyp2e1, Atp1b1, Coa5, Btg2, Acadl, Slc25a20, Ppcs, LOC685548, Gstp1, Mlycd, Serpind1, Gstm1, Gsta3, Rheb, Ghdc, Amacr, Psmc1, Klf15, Akr1d1, Pnpla2, Hadh, Chst10, Cox5a, Nudt4,
Rpsa

Down-regulated or lower (298):
Cd74, Prodh2, Nr1h3, HSD3B, Esd, Fads1, Cnppd1, Samm50, Ccl6, Dab2ip, Ivd, Slc39a8, Sec23b, Fgb, Ethe1, Dnajc15, Gckr, Erlin1, Sult1a1, Mpnd, Pfdn5, C9, Acly, Cyp2c11, Gdi2,
Sdf2l1, Nfe2l2, Selenop, Dnpep, Rnls, Mrps33, Nfib, Tst, Tmed7, Manf, Dus1l, Mgat4b, Serp1, C18h18orf32, Tyrobp, Ubl3, Atp6v0b, P4hb, Gamt, RGD1565157, Map4k3, Hao2, Sub1, Fasn, Fmc1,
Tmem50a, Churc1, Ppp1r3c, Tgoln2, Ca3, Prdx4, Gcgr, Selenof, Plg, Ndufb8, Scp2, Abat, Pigr, Apcs, Dpagt1, Insig2, C4bpa, Atp5mf, Aldh3a2, Mbl1, RGD1565889, Fetub, Gucy1b2, Helz2, Rarres2,
Lamtor2, Slc22a18, Pgk1, Mtarc1, Serping1, Fcna, LOC120101643, Enpp3, Nr1h4, Apoa2, Dgat2, Ltbp4, Oaf, C1s, Glul, Upb1, Dnajc3, Avpr1a, C3, Sdhb, Ube2l6, Tmem135, Cul3, Mxd4, Abcc6,
Ctsf, Pmvk, Mogs, Cxxc5, Sparc, Cox7b, Cfi, Cnot8, Notch2, Carhsp1, Hrg, Arhgef19, Ddc, Sumo3, Copz1, Stac3, Rab38, Rps20, Pklr, Aifm1, Cyp2a2, Tbca, Cyp3a18, Slc25a30, Havcr1,
Atp5f1a, Ppa1, Osgin1, Cdh1, Rpl39, Mrps7, Acp2, Ctsl, Serpina3n, Ip6k1, Serpina10, Stag1, Pacc1, Cyp3a23-3a1, Mrpl28, Cpeb4, Pdia5, Fth1, Rnase4, Baat, Ccdc126, Rbp1, Fkbp11, Itm2c, Cd302,
St3gal6, Pccb, Ubr7, Nit2, Vkorc1, Ftcd, Slco2b1, F10, Dram2, Gda, Nme2, Cth, Isca2, Gc, Spp2, Nt5e, Dcxr, Apoa5, Furin, Pts, Pnp, Serpina3c, Rbis, Nnt, Dynlt3,
Stt3b, Lipc, Aadat, Csrp1, Son, Srd5a1, Tsc22d1, Zfand6, Hspa5, Mtarc2, Tmem176a, Park7, Rbbp7, Fads2, Kdelr2, Dpys, Pdia3, Eef1b2, Gnmt, Fbxl5, Tmpo, Spcs3, Dhtkd1, Itih4, Cops9,
Acsl3, Gls2, Slc25a10, Tubb4b, Sigmar1, Uqcrh, Kank1, Rdh7, Chmp5, Lypla1, Prph, Alb, C4bpb, Fdft1, Prl3a1, Comt, SULT1C1, Lrp1, Serpina3m, Ugt2b15, Cyp2c22, Mrps23, Txndc15, Timm10, Cdc50a,
Naxd, C13h1orf115, Echdc2, Nrep, Pah, Vegfa, Psmb7, Cpb2, Yipf1, Acss2, Prodh1, Cyp2f4, Cmpk1, Hnrnpm, Ldhd, Rps17, G6pc1, Skic8, Adipor2, Me1, Arap1, Slc19a2, Tmem256, Bmal1, Atosa,
Map2k5, Abcb11, Lman1, Nsmaf, Khk, Tmem150a, C2, Slc39a4, Pon2, Abca8a, Lias, Cxcl12, Egfr, Apoa1, Vtn, Cpq, Wfdc2, Rcbtb2, Bkgd, Aadac, Mcee, Kcne2, Ammecr1l, Fndc3a, Ibsp,
Cp, Rida, Tmed9, Enpp1, Smpd1, Fabp1, Pcca, Ankrd13c, Dio1, Cdh17, Nsdhl, Clpx, Papss2, Mpc1, Gbe1, Plpp3, Zfp36l1, Msmo1, Rab17, Eif4e2, Aldh6a1, Creld2, Babam2
